# ATP2B1

Organism: Homo sapiens
Source: Harmonizome dataset LINCS L1000 CMAP CRISPR Knockout Consensus Signatures
Set type: gene perturbation
Association: gene-gene associations by differential expression of gene A following perturbation of gene B
Measurement: gene expression by L1000 assay

ATPase, Ca++ transporting, plasma membrane 1. The protein encoded by this gene belongs to the family of P-type primary ion transport ATPases characterized by the formation of an aspartyl phosphate intermediate during the reaction cycle. These enzymes remove bivalent calcium ions from eukaryotic cells against very large concentration gradients and play a critical role in intracellular calcium homeostasis. The mammalian plasma membrane calcium ATPase isoforms are encoded by at least four separate genes and the diversity of these enzymes is further increased by alternative splicing of transcripts. The expression of different isoforms and splice variants is regulated in a developmental, tissue- and cell type-specific manner, suggesting that these pumps are functionally adapted to the physiological needs of particular cells and tissues. This gene encodes the plasma membrane calcium ATPase isoform 1. Alternatively spliced transcript variants encoding different isoforms have been identified. [provided by RefSeq, Jul 2008] (NCBI Entrez Gene Database, 490)

Increased expression (249):
ADO, DNAJA3, KRT17, KRT14, SOX9, S100P, FXYD3, GPRC5A, CHST15, NTRK2, CD9, TM4SF1, GALNT3, ANXA3, SPINK1, GJA1, DNM1L, TPSAB1, ASNS, FGFR3, EGR2, SERPINB5, TACSTD2, IL1RN, ARPP19,
SMC1A, TRIM29, TSPAN8, MYBPC1, KRT5, CSRP3, S100A10, CA2, S100A2, JCHAIN, VAMP8, PRKCZ, LAMB3, PPL, SPINT2, H1-0, GNA11, ARNT2, STC2, NEAT1, DUSP5, AREG, NXN, GSTM3, HSD17B2,
SEC14L1, TP63, ORC1, CEACAM6, SIRT3, KRT15, NIBAN1, RHOD, SPINT1, KLK10, MMP7, ETNK1, RGCC, BID, TM4SF4, RBM47, PLBD1, SULT1C2, PKP1, NLRP2, MN1, HSPH1, KDM6A, STK39, HMGCS1,
TGFA, SOCS1, LAMC2, ATP11B, IGFBP5, PGD, KRT13, ITGA6, SPRR3, SLC31A2, ADI1, RAB25, BMAL2, KRT19, FBLN1, KRT18, CRCT1, NOTCH2, SLCO4A1, HMOX2, CCND2, TRIB3, PDGFC, TRIM16, HSPA1A,
ABHD3, SDC4, COL17A1, ATF4, CRISPLD2, TFAP2C, TFRC, PAPSS1, TNS3, SLC38A1, DEPP1, KRT6B, CLIC3, PPP3CA, MCL1, CTSE, JUNB, OSBPL2, PSCA, CXCL10, FOXF2, MICAL2, DYNLL1, HECA, KLF5,
PIP5K1B, KRT16, PERP, ABCC1, SPRR1A, TFF2, RNF6, C1orf116, NRBF2, ADIPOR2, CD40, SH3YL1, CRISP3, IFIT3, ZBTB16, BIRC3, PALLD, JAG1, CHAC1, MAOB, JUP, LPIN1, GPI, PACSIN2, RNF128,
INHBB, S100A12, PLAU, INTS13, CLDN1, CXCL11, SPRED2, CLTB, CSF2RB, KRT8, PPP1R3C, TIMM17B, ISG15, TJP2, GSPT2, ARG2, ENAH, CIAO3, SPRR2B, MSMB, ALDH18A1, SLC3A2, CLC, SLC7A1, COL15A1,
SPRR1B, PUDP, ANXA4, TTLL12, CD55, DSG2, NBR1, DSP, SLC6A14, GPR87, EIF1AX, GPX2, TNFAIP6, PMP22, TBL1XR1, COL5A2, KIAA0040, RNF34, KRT7, TMEM165, WWC1, ZNF267, PRSS3, TES, COPS7A,
DNAJA1, ISG20, ID1, PTPN3, PJA1, CASK, DKK1, ALCAM, SARS1, VCL, COL4A2, CXCL13, YARS1, RCOR1, PDCD10, AP2M1, KRT6A, XIC, CKM, NSDHL, STAT3, MALL, PAWR, DEFA4, ITGB4,
ZFP36L2, MSMO1, ODC1, EIF2S3, ZNF395, RAD51AP1, COG5, AP2B1, CAV2, NOP2, TOB1, AMIGO2, APOBEC3B, HK2, MX1, TRIM14, RBM34, ARL14, SMCO4, TNFAIP2, IKBKE, IFI35, GOLM1, CHMP4A

Decreased expression (250):
HSPB1, KDM5D, SELENOP, ABCA8, CFI, DDX3Y, SCD5, RPS4Y1, CDH2, ESR1, PCSK1, DDX11, ADH1B, EIF1AY, SCGB2A1, EMX2, OPHN1, ASRGL1, FCGBP, BCHE, WFDC2, SELENBP1, STMN2, UCP2, S100B,
TFPI2, PROM1, MSX1, DOK5, RARRES1, ITGA4, CP, INSM1, CLDN3, CHP1, SERPINF1, ARID4A, PLP1, MT1E, HLA-DQA1, RELN, NRCAM, CEP70, GRIA2, SPON1, SLC39A8, MAP2K6, LYN, CYP1A2, GOLGA8H,
GRB14, PELI2, SCG5, SLC5A6, CD36, TIMM22, TMEM176B, TMEM176A, CYP2A6, NINL, FGF9, SAMSN1, RARRES2, KHDRBS3, NETO2, GPR37, PLA2G2A, SLC26A2, MUC16, CHD7, IRX5, CLEC2B, LGR5, ASPA, CXCL12,
EPHB2, IL33, HOMER3, CYP2B6, CHGB, RASGRP1, CD81, GPR183, SEZ6L2, MUC2, PHYH, EXPH5, APOC2, CRABP2, CXCL1, SRPX, AP1S2, AMT, ZBTB20, TMEM231, TSPAN12, AOX1, NEFH, TOX, NRIP3,
CHCHD7, SERPIND1, STK10, ABCA1, CDC20, MT1H, SLC27A5, ACOX2, CXCL14, MT1X, CNR1, PITX3, ACSM5, ARMCX2, ACAA2, HDAC6, ASCL1, CPM, SNAP25, CSAD, RHOBTB1, OLFM1, ST3GAL6, USP9Y, PDGFD,
APOC1, BDH2, SYBU, PLSCR4, ELOVL2, FMO2, RNF167, FMO3, DHFR, HSD11B2, TIMP4, LPXN, RAB27A, PECR, LEPR, ARMCX1, LZTS3, LY86, BBOX1, PCCA, ABCB1, MPDZ, CRABP1, CEBPA, CNTN1,
AGTR1, PTPRN2, PCP4, STC1, APMAP, SSR3, GPSM3, MT1HL1, PAN2, ATP1B2, TDO2, MT1F, INA, ADH1C, ANGPTL4, H2AX, NREP, MLEC, IER3IP1, CYBA, MPPED2, ZNF580, NOVA1, ENPEP, CPS1,
NFKBIE, TOR1A, HS2ST1, CAND2, AMACR, KIF1A, SSBP2, SYT11, PLIN2, C6, MRPS16, GNAS, BCL2, F8, PTDSS1, IGFBP4, SATB2, MLF1, AAMDC, CEP43, SIGIRR, DNMT3B, NECTIN3, NME5, POLR2L,
MAB21L1, NEUROD1, SLC4A4, PDLIM3, PCK1, NDUFA7, GSTA4, VIM, MEOX2, C3, MB, CD302, ADIPOQ, DDAH2, FGGY, HTR3A, DNASE1L3, CHRDL1, LEFTY1, CTSC, LOX, MICAL1, FAIM, TNC, DHRS9,
WT1, ADCY7, ABCA3, ATP6V0E2, NR2F2, PRKAR2B, HOXB2, JUND, MRPS10, GALNT11, C1QTNF3, ZBTB38, MS4A6A, HAMP, DKFZP586I1420, PCGF2, PPP2R3A, NAT2, ARMC9, PPIB, PFN1, PIN1, TBC1D16, NES, SLC35G2

Link: https://ncbi.nlm.nih.gov/gene/490
